# Methyl aminolevulinate (hydrochloride)_C32

Organism: Homo sapiens
Source: Harmonizome dataset Tahoe Therapeutics Tahoe 100M Perturbation Atlas
Set type: drug perturbation
Association: gene-drug perturbation associations by differential expression of gene following drug perturbation
Measurement: gene expression by RNA-seq

Methyl aminolevulinate (hydrochloride) perturbation in C32 cell line (Tahoe Therapeutics)

Increased expression (100):
- IGFBP3 (insulin like growth factor binding protein 3)
- PABPC1 (poly(A) binding protein cytoplasmic 1)
- CD109 (CD109 molecule)
- KMT2C (lysine methyltransferase 2C)
- COPA (coat protein complex I subunit alpha)
- RNF145 (ring finger protein 145)
- VEGFA (vascular endothelial growth factor A)
- RBPJ (recombination signal binding protein for immunoglobulin kappa J region)
- AKAP12 (A-kinase anchoring protein 12)
- SETD5 (SET domain containing 5)
- NUP58 (nucleoporin 58)
- CABIN1 (calcineurin binding protein 1)
- NDRG1 (N-myc downstream regulated 1)
- P4HB (prolyl 4-hydroxylase subunit beta)
- KMT2E (lysine methyltransferase 2E (inactive))
- BHLHE40 (basic helix-loop-helix family member e40)
- FTH1 (ferritin heavy chain 1)
- SRRM2 (serine/arginine repetitive matrix 2)
- TPR (translocated promoter region, nuclear basket protein)
- GOLGA4 (golgin A4)
- VMP1 (vacuole membrane protein 1)
- CALD1 (caldesmon 1)
- HSP90AB1 (heat shock protein 90 alpha family class B member 1)
- ESYT2 (extended synaptotagmin 2)
- HILPDA (hypoxia inducible lipid droplet associated)
- P4HA1 (prolyl 4-hydroxylase subunit alpha 1)
- KIRREL1 (kirre like nephrin family adhesion molecule 1)
- UBR5 (ubiquitin protein ligase E3 component n-recognin 5)
- UBA6 (ubiquitin like modifier activating enzyme 6)
- POTEF (POTE ankyrin domain family member F)
- CALR (calreticulin)
- YWHAG (tyrosine 3-monooxygenase/tryptophan 5-monooxygenase activation protein gamma)
- YBX1 (Y-box binding protein 1)
- CCNL1 (cyclin L1)
- GDF15 (growth differentiation factor 15)
- NBAS (NBAS subunit of NRZ tethering complex)
- MRTFA (myocardin related transcription factor A)
- SSBP3 (single stranded DNA binding protein 3)
- SREK1 (splicing regulatory glutamic acid and lysine rich protein 1)
- EEF2 (eukaryotic translation elongation factor 2)
- PHF21A (PHD finger protein 21A)
- PKM (pyruvate kinase M1/2)
- NFAT5 (nuclear factor of activated T cells 5)
- PLOD2 (procollagen-lysine,2-oxoglutarate 5-dioxygenase 2)
- TAF15 (TATA-box binding protein associated factor 15)
- MIDEAS (mitotic deacetylase associated SANT domain protein)
- KDM5B (lysine demethylase 5B)
- DDX41 (DEAD-box helicase 41)
- PPME1 (protein phosphatase methylesterase 1)
- PAFAH1B1 (platelet activating factor acetylhydrolase 1b regulatory subunit 1)
- FOSL1 (FOS like 1, AP-1 transcription factor subunit)
- CUL3 (cullin 3)
- LUC7L2 (LUC7 like 2, pre-mRNA splicing factor)
- SCARB1 (scavenger receptor class B member 1)
- APLP2 (amyloid beta precursor like protein 2)
- PTPN12 (protein tyrosine phosphatase non-receptor type 12)
- RHOA (ras homolog family member A)
- PLIN2 (perilipin 2)
- TANC2 (tetratricopeptide repeat, ankyrin repeat and coiled-coil containing 2)
- PITPNC1 (phosphatidylinositol transfer protein cytoplasmic 1)
- CD74 (CD74 molecule)
- EP300 (EP300 lysine acetyltransferase)
- PTMS (parathymosin)
- CDK19 (cyclin dependent kinase 19)
- LNPK (lunapark, ER junction formation factor)
- PPP1R12B (protein phosphatase 1 regulatory subunit 12B)
- PTK2 (protein tyrosine kinase 2)
- KTN1 (kinectin 1)
- PRRC2C (proline rich coiled-coil 2C)
- DCAF8 (DDB1 and CUL4 associated factor 8)
- INPP4B (inositol polyphosphate-4-phosphatase type II B)
- CTTNBP2 (cortactin binding protein 2)
- TMEM255B (transmembrane protein 255B)
- MYH9 (myosin heavy chain 9)
- HIVEP2 (HIVEP zinc finger 2)
- FBXO7 (F-box protein 7)
- SREBF2 (sterol regulatory element binding transcription factor 2)
- SOX10 (SRY-box transcription factor 10)
- FYN (FYN proto-oncogene, Src family tyrosine kinase)
- ITPR1 (inositol 1,4,5-trisphosphate receptor type 1)
- BNIP3 (BCL2 interacting protein 3)
- RNASE12 (ribonuclease A family member 12 (inactive))
- PTMA (prothymosin alpha)
- PRKRIP1 (PRKR interacting protein 1)
- TIMP2 (TIMP metallopeptidase inhibitor 2)
- INSIG2 (insulin induced gene 2)
- ZNF292 (zinc finger protein 292)
- ZYX (zyxin)
- BRWD1 (bromodomain and WD repeat domain containing 1)
- RPL3 (ribosomal protein L3)
- WASL (WASP like actin nucleation promoting factor)
- CDC73 (cell division cycle 73)
- SET (SET nuclear proto-oncogene)
- PIAS2 (protein inhibitor of activated STAT 2)
- RNMT (RNA guanine-7 methyltransferase)
- SNX13 (sorting nexin 13)
- HELZ (helicase with zinc finger)
- TOP1 (DNA topoisomerase I)
- WDR43 (WD repeat domain 43)
- B2M (beta-2-microglobulin)

Decreased expression (100):
SERPINE2, FN1, GPC6, GAPDH, IFI16, IMMP2L, HSPA5, MAGI2, TNNC1, VGF, MDGA2, FMN1, VIM, FRMD4A, HMCN1, MACROD2, NPC1, TNFRSF19, PDE10A, PCDH7, HIVEP3, IER3, OSMR, TM4SF1, PGK1,
ACTG1, CDK14, NAV3, NPAS2, TMSB10, ICAM1, ARL6IP1, LEF1, A2M, COL19A1, LRMDA, RBMS3, FBXO32, SLC5A3, TMTC2, SDC2, NAMPT, DCBLD2, NBEA, FRMD5, ITPR2, IFRD1, NHSL1, ZMYND8, EXOC4,
WSB1, DPYD, TPT1, FHIT, CAV1, AHNAK, BICD1, PTPRZ1, BCAS3, NLGN1, NRCAM, PAX3, NCOA7, MT1X, SMYD3, EHBP1, STAT1, MMP16, NPR2, SCD, SNTB1, DOCK4, HMGA2, ATF6, IGF1R,
GNAQ, RPLP1, RUNX1, TAS2R14, SIPA1L1, HLA-E, GNAS, MITF, ETV6, AFAP1, ZBTB20, CDH19, CPED1, HBP1, INPP5F, ATXN1, PTCHD4, ARHGAP5, PTGS2, BRIP1, PDE4D, PLCB1, ERO1A, ST6GALNAC3, COL1A2
